CPC006 PC3 24H-mw-a1-12-10.0
Homo sapiens, Enrichr library LINCS L1000 Chem Pert

Set type: genes differentially expressed after treatment with a drug or compound
Resource: https://clue.io/

Up-regulated or higher (23):
- ABHD2 (abhydrolase domain containing 2, acylglycerol lipase)
- AMDHD2 (amidohydrolase domain containing 2)
- ANO2 (anoctamin 2)
- CD44 (CD44 molecule (IN blood group))
- CEP104 (centrosomal protein 104)
- CLDN7 (claudin 7)
- CTRB2 (chymotrypsinogen B2)
- DDX31 (DEAD-box helicase 31)
- EMC7 (ER membrane protein complex subunit 7)
- H4C4 (H4 clustered histone 4)
- HSPH1 (heat shock protein family H (Hsp110) member 1)
- MELK (maternal embryonic leucine zipper kinase)
- ODR4 (odr-4 GPCR localization factor homolog)
- P4HA2 (prolyl 4-hydroxylase subunit alpha 2)
- PAGR1 (PAXIP1 associated glutamate rich protein 1)
- PHKB (phosphorylase kinase regulatory subunit beta)
- PTK2B (protein tyrosine kinase 2 beta)
- RAD50 (RAD50 double strand break repair protein)
- STAMBP (STAM binding protein)
- TAF1A (TATA-box binding protein associated factor, RNA polymerase I subunit A)
- UBQLN2 (ubiquilin 2)
- ZNF821 (zinc finger protein 821)
- ZNF91 (zinc finger protein 91)

Down-regulated or lower (6):
ETHE1, ARL6IP4, CD80, GDPD5, HTR3A, NUP133
